# RBL2 (DataSet_03_220)

Organism: Homo sapiens
Source: KnockTF
Method: differential expression after knockdown or knockout of a transcription factor or cofactor; direction is not given

Most changed genes, in the source's order (500):
CMPK2, IFIT3, OAS2, TRIM22, LAMP3, RTP4, MX2, PSMB9, HERC5, IFIT2, PSMB8, IFI44L, BATF2, XAF1, SAMD9, IFIT1, UBE2L6, OASL, TAP1, NMI, USP18, DDX60, OAS1, DDX60L, IFI27,
IFI44, CCL5, GBP1, SHFL, PARP9, PARP12, ISG20, SAMHD1, NELL2, GBP3, TRANK1, BST2, RSAD2, OAS3, IFITM1, CLIC3, TRIM21, IFI35, MLKL, IRF7, IFIH1, PNPT1, TAP2, ZNFX1, IFIT5,
SP110, FGF13, RIGI, PLSCR1, AGR3, DTX3L, KLHDC7B, HLA-B, STAT1, TMEM140, ISG15, TDRD7, GIMAP2, MX1, IFNB1, PARP14, CCR1, HLA-C, EGR2, ADGRE1, CXCL16, GMPR, TFF3, ASCL1, IRF1,
BIK, LGALS3BP, PSENEN, RBL2, SCUBE2, ELOVL7, WARS1, HS3ST3A1, LAP3, TRIM56, RCN1, HERC6, FRAT1, TNFSF10, TRIM5, TPRA1, TRIM14, IFITM3, ZNF618, HLA-A, PSAT1, ADPRS, PLEKHA4, OPTN, SP100,
EIF2AK2, TRIM23, ID2, H2BC4, PSMB10, H4C8, ATRX, CHIC2, IFITM2, MYD88, S100A2, SGO2, SUDS3, CASP7, CARINH, ALDH6A1, NLRC5, SLC7A11, CLSTN2, DEGS2, AKR1C3, RAI14, MASTL, WHAMM, TSPAN4,
ZBTB6, APOL3, BSG, SYBU, IGFBP3, NFE2L3, CHAC1, CXCR4, PHF11, ARPC4, CTSD, APOL1, ELAPOR1, MDK, A1BG, ACO1, IFRD1, ADAR, AGR2, DSCR8, SERTAD3, COXFA4L3, HLA-G, H2AC8, ZCCHC2,
ACSL1, MOV10, APOLD1, MTA1, UBE2M, RAB26, NR1D2, MARK2, LRP8, TRIM38, PLCB4, STING1, HLA-F, PRDX5, CPE, GPR87, XRCC3, CRISPLD1, SYTL1, CALCR, PKIB, PCGF5, NOD1, FAR2, RUNDC3B,
INTS6L, RAB31, ATP6V0A4, YPEL3, ADAM2, TRIM26, CRIP2, RASGRP1, VAV3, GLUD1, EGR1, STT3A, KRT23, RRS1, RNF149, OR52D1, ATP2A3, PUS7, KIF18A, TGIF2, SLC33A2, PCK2, FMR1, ZFYVE26, HAGH,
FUZ, CXCL10, TMEM120A, TNFRSF21, PLD3, NAMPT, C17orf75, CLPTM1, OSCP1, ARPC1A, DDIT4, BCL7C, TNFAIP3, POLQ, HSH2D, P2RX5, PML, KCNE4, APOD, RSPH1, FBP1, HDX, P2RY6, RB1CC1, TAPBPL,
GABPB2, KLHL4, HTR1A, ELP2, EVL, ZC3HAV1, ADIPOR1, TRIM69, ROBO1, H3C6, PRMT3, CKB, ITGA5, ST6GALNAC2, ANP32E, SOX11, SOD2, PLEKHN1, SERHL2, TMEM268, ANXA3, LCN2, PPP4C, SNX16, SELENBP1,
INSIG2, SPDYE2, AKR7A2, GNB2, FHL1, BTN3A2, ELAPOR2, MPND, ABCD1, SELENOO, CRISP3, ANKRA2, GPR158, HIBADH, GPAA1, GAA, IRX4, TMEM160, TWNK, GABARAPL2, BBS12, NANP, TRIM16, PHF2P1, MYO5C,
NCAN, HLA-J, PIGW, ZNF566, KLF4, MID1IP1, SPNS3, TRIM47, SCARNA15, SMPD2, UBE2S, JSRP1, SMARCA5, CDCA7L, ORC1, ST6GALNAC4, YPEL2, GABBR2, SAMD9L, TMEM191A, PRTFDC1, TMEM267, FDXR, CAB39L, FOXA1,
CCNYL1, ZNF514, UMODL1-AS1, MGMT, ME2, KRT9, LPL, TXNDC16, RRAGB, PKD2, HIRA, STC2, LMNB1, ENTPD1, PARM1, POLR1G, ERBB2, OPN1SW, GRIP2, FHIP1B, PSKH1, LAG3, PUSL1, CDK18, MALT1,
PLEKHH1, SLC25A28, BNIP3L, CD1E, SLC16A9, DPYSL2, LINC02901, ZNF251, LRRC10B, NOP2, WDR25, SH3BGRL, NME3, STARD4, ANXA2P1, LOC257396, ZNF530, CDK5, PMM2, AFAP1L2, NPC2, FBXO6, LYSMD2, TAF1D, GCHFR,
HMCN1, NFKBIZ, COL3A1, CD274, GPR137B, RFPL2, PLA2G4C, C2orf76, MYBPC2, DCUN1D2, STRADB, TPK1, RAB5B, PLEC, SLC39A7, B4GALT5, G2E3, PREX1, H1-2, NCKAP1, IL15, SLC22A1, CHMP1B, DHPS, MAFB,
UBE2E2, STARD10, CHD1, CFAP119, GEMIN5, OTUD3, NCEH1, MARCKS, KRT6A, FLYWCH2, PARP10, NEK2, PODXL2, RBM24, GPNMB, LAMC1, KBTBD4, EEFSEC, HPS3, DDX55, PXDN, TLX2, THOC6, BLNK, PTPRH,
PUS1, LIPA, ZBTB45, EPHX2, IDH2, RAB1B, IL40, LOC339803, ERI3, CBX6, CREB3L4, GPX3, SLC15A3, LINC01551, TMEM150C, SORCS2, GRINA, TSPO, UHMK1, NUCB1, DNAJC14, HPDL, FANK1, CAV1, MCOLN1,
BACE2, MCEE, ZFYVE1, ZC3H11D, YTHDF1, SERPINA12, DCXR, FSCN2, ANTKMT, RAMP1, CAMLG, CEBPG, MAP7D1, ERP27, EFR3A, TM7SF2, FAM106A, ZER1, TRIM25, PNP, HLA-E, PDCD5, RPS6KC1, SIL1, KIF22,
CIMAP1C, IGFBP2, RSBN1, KRCC1, ZNHIT1, ZNF776, IGF1R, RPN1, MAPK3, TPD52L2, SLITRK6, CHID1, GPR65, TSLIG3C, RNF213, DNAJA1, UBL7, GRB14, MIX23, PKIA, RHBDD2, SOX3, CDC25C, PRPS2, HOMER1,
GPAT3, ZG16B, BMS1, TAS2R39, OR2C1, PARP4, SLC27A2, ATP13A2, VSIG10L, SPATS2L, CPNE3, CDK2, PLPPR5, NXPH4, RTN3, OSR2, MAD2L2, APOL6, LAMB1, CERK, HAVCR1, SASH1, NUP205, TMEM192, SNAPC1
